Organism: Homo sapiens
Source: Harmonizome dataset LINCS L1000 CMAP CRISPR Knockout Consensus Signatures
Set type: gene perturbation
Association: gene-gene associations by differential expression of gene A following perturbation of gene B
Measurement: gene expression by L1000 assay

Increased expression (250):
GNAS, EIF1AY, KDM5D, RPS4Y1, DEFB1, MAL, ANXA1, SPRR3, DDX3Y, SCNN1A, ARG2, ANXA3, S100A8, RARRES2, KRT18, SERPINF1, NMU, KRT13, ANKS1B, HACD3, RGS10, CETN2, STIMATE, KRT19, CFI,
WFDC2, IL1B, EXOC5, ALOX5, MECOM, LYPD1, DHRS3, SOX11, PITX1, TPM4, ATP6V1D, CD99, RETREG1, CCL4, RIOX2, ESD, S100A9, IFI16, CD200, CCL14, KCTD20, RHCG, SNX10, NEBL, ACAT2,
ZFPM2, HAMP, TNNC1, CAPG, PTBP3, CLIC5, ALOX5AP, SERPINB8, TGM2, HBB, LTA4H, ALB, ARPC3, IL1RN, IFT57, GNA13, PRKCA, DOK5, LGALS13, IFT52, JPT1, CD53, ASS1, PTPRO, THBS2,
MNDA, C7, ANOS1, METTL5, TARBP1, USP9Y, KCTD12, DENND1B, CAMK2N1, FRS2, CD93, TWSG1, YIPF5, NELL2, IDI1, CCNG1, TIMP3, MMP16, MDK, RSL24D1, RAB25, GASK1B, HSPD1, TMPRSS4, BMP4,
FCGR2A, FZD6, TYROBP, C1QL1, CMTM6, CFD, CSTA, WIF1, SERPINA3, VAMP5, CLNS1A, ID1, GMFG, ZMYND11, PTGER3, CRABP2, TM6SF1, WASHC4, TACSTD2, PDHX, LCN2, IL6ST, TGFBR2, ID3, SC5D,
SNX13, SET, PLPPR1, APOC2, NR4A2, ITM2C, IGFBP2, MLF1, ATP5F1C, TIGAR, NFE2L2, TIMM8B, RLN1, PLCB1, EIF2S2, NREP, LY6D, PGAP1, BMAL2, HSPE1, ALDH5A1, FUT1, MZT2A, OSBPL11, GPC3,
ATP5F1E, HLA-DPA1, PRNP, BTG3, ARHGEF3, SERPINB1, TRAM1, PLN, CTSZ, MOXD1, POSTN, MSLN, SPARC, MEIS2, F3, CAND1, SDHD, PDZD2, S100A10, C1orf54, RGS1, IFITM3, HSD11B2, NUP37, NOX4,
MSR1, GLUL, SLC7A11, TMEM176B, A2M, G0S2, RBMS1, EFEMP1, RGCC, MUC16, HOXB6, NUDT21, TBC1D1, C11orf58, WNK1, MAGEA12, GRHPR, TXNDC9, ENTPD1, CAV2, DNAJB9, GPR65, UCP2, MAGEA4, MDFIC,
PEG3, PRDX6, LSM1, KLK10, NEK7, RNASE6, YPEL5, TBC1D9, PDGFC, EVI2A, CD55, ATG5, TAF9B, UBE2E3, CHMP5, PLBD1, RBX1, CHKB, CCL20, RPL26L1, CLDND1, ATAD2, SUMO1, OLR1, TMEFF1,
MAP3K2, PDE4B, MAGEA3, ADAM10, GABRE, ZNF467, SAMSN1, CRNN, CARMIL1, PFDN4, MXRA5, ADAT1, IL1RAP, TGFB3, CD3D, COL5A2, ADK, ODAM, CYP4B1, S100A2, MRPL33, CPE, ALDOC, PCLAF, VCAN

Decreased expression (249):
MAP7, DNAJA3, SMC1A, KRT14, NEAT1, XIC, CALML5, SPINK2, MCOLN1, TFF3, PDGFD, SOX9, ABCA2, KLF5, MLPH, OXA1L, STK26, ZZEF1, AGTR1, DAPK1, AGR2, DGKZ, RNF167, SLC26A2, DCLK1,
SCGB2A2, EFNB2, PMP22, ENPP1, SNAI2, ATP8A1, PIP, GOLIM4, KRT17, ELAPOR1, ADCY9, HELLS, CPS1, HEPH, PTGS2, KAZN, BASP1, PLA2G7, HMGCS2, KRAS, TBX3, APOD, LGR5, SKIC2, IL32,
SFRP4, CYTH1, PUF60, ITPR3, PIGR, MSMB, SLC44A4, RAP1GAP2, CTBP2, CGA, CHST2, CRYM, NTS, GNA11, MMP1, RNASE1, TPSAB1, EML3, TUBA4A, ACADVL, NANOG, GAPDH, LONP2, DPP4, SYNE1,
PILRB, WDR7, SIDT2, EFHD2, MAN1C1, SSBP2, INSM1, C2CD5, SCGN, TSPAN8, JCHAIN, STK25, POLG2, RET, AKR1B1, LUC7L3, PUDP, PDGFRL, CLEC3B, DYNC1H1, EPHB6, TNFRSF17, USP48, CXCL3, MAST4,
PLXNC1, SERPINB5, H2BC5, IFI6, TIMM22, ATP6V0A1, KIAA0930, FKBP11, PRUNE2, HSD17B2, SLC27A2, GRAMD4, SPRED2, MINK1, EREG, OPN3, CXCL12, RNPS1, MGRN1, CXCL5, VNN1, TBC1D4, ITGA7, MBL2, MTCL1,
RAB11FIP5, ANPEP, CTSD, TM4SF20, WDTC1, TPD52, TTC39A, GBA1LP, NOTCH2NLA, DDAH1, CCDC92, MAPK8IP3, KDM5C, TRIM37, TOX3, MAF, BTG1, SCGB1D2, CROCCP2, PHGDH, MYLIP, COMP, PYGB, NOTCH2, PDPK1,
MFHAS1, SLC36A1, GSTA1, UBA1, VAMP2, CRISP3, SFN, DNAJB2, FAM53B, CUTA, MOK, SNRNP70, GALNT10, RRS1, HAVCR1, ATG4B, TSPO, GAS6, NPY1R, NPIPA1, MAMLD1, GAREM1, PEX6, C1orf115, DDX3X,
GUSB, ARHGEF9, SAFB, PTP4A2, PBXIP1, KCNK5, CLUH, KLF2, GGA1, CHP2, ZWINT, OLFML2B, DVL1, NKX3-1, RBPMS, PPM1B, STK10, ARAF, DACH1, KIF13B, NNMT, UBR4, KEAP1, SCG5, PDE4DIP,
FBXW12, MACROD1, SEMA6A, NPY, OLFML2A, ACSM3, SAFB2, IRX5, PLXNA2, LCE2B, GRB10, EDRF1, GPAA1, SLC16A6, PRSS3, H2AC8, FBXO11, CLASRP, PNPLA6, PBX3, ACTR1A, MYBL1, IKZF1, TFF1, TLE4,
PLCB3, CAPN3, MAEA, SI, TNC, PTGDR, LSP1, SCGB2A1, BLTP1, WDR13, PRR7, PDXDC1, TNFRSF14, CPB1, UBN1, SLC38A10, CDK5RAP3, PKD1P1, TMSB15A, LMNA, NCALD, CALCA, NEFH, PDLIM4

Set: IL2RG
interleukin 2 receptor, gamma. The protein encoded by this gene is an important signaling component of many interleukin receptors, including those of interleukin -2, -4, -7 and -21, and is thus referred to as the common gamma chain. Mutations in this gene cause X-linked severe combined immunodeficiency (XSCID), as well as X-linked combined immunodeficiency (XCID), a less severe immunodeficiency disorder. [provided by RefSeq, Mar 2010] (NCBI Entrez Gene Database, 3561)
Link: https://ncbi.nlm.nih.gov/gene/3561
